Organism: Homo sapiens
Source: Enrichr library LINCS L1000 Chem Pert
Set type: genes differentially expressed after treatment with a drug or compound
Resource: https://clue.io/

Up-regulated or higher (37):
- ACHE (acetylcholinesterase (Yt blood group))
- ACYP2 (acylphosphatase 2)
- ADA (adenosine deaminase)
- ADD3 (adducin 3)
- ADH7 (alcohol dehydrogenase 7 (class IV), mu or sigma polypeptide)
- AGRN (agrin)
- ALDH6A1 (aldehyde dehydrogenase 6 family member A1)
- ARID1A (AT-rich interaction domain 1A)
- ATF7IP (activating transcription factor 7 interacting protein)
- ATP6V0C (ATPase H+ transporting V0 subunit c)
- BTF3 (basic transcription factor 3)
- CACNA1G (calcium voltage-gated channel subunit alpha1 G)
- CACNA1H (calcium voltage-gated channel subunit alpha1 H)
- CCNC (cyclin C)
- CLPX (caseinolytic mitochondrial matrix peptidase chaperone subunit X)
- CNDP2 (carnosine dipeptidase 2)
- COL19A1 (collagen type XIX alpha 1 chain)
- CPNE1 (copine 1)
- CPSF7 (cleavage and polyadenylation specific factor 7)
- CR2 (complement C3d receptor 2)
- CRELD2 (CRELD disulfide isomerase 2)
- DEFB1 (defensin beta 1)
- DTNB (dystrobrevin beta)
- EBNA1BP2 (EBNA1 binding protein 2)
- EHD2 (EH domain containing 2)
- EID1 (EP300 interacting inhibitor of differentiation 1)
- EPS15 (epidermal growth factor receptor pathway substrate 15)
- GPX1 (glutathione peroxidase 1)
- NOTCH1 (notch receptor 1)
- PKIG (cAMP-dependent protein kinase inhibitor gamma)
- PPP2R5B (protein phosphatase 2 regulatory subunit B'beta)
- RAB11FIP2 (RAB11 family interacting protein 2)
- RRN3 (RNA polymerase I transcription factor RRN3)
- RRP1B (ribosomal RNA processing 1B)
- TNPO2 (transportin 2)
- TPI1 (triosephosphate isomerase 1)
- ZBTB35 (zinc finger and BTB domain containing 35)

Down-regulated or lower (43):
AK2, APEH, APMAP, ATXN2L, BMP8A, CCL17, CCL18, CCL5, CDC14B, CDK19, CHAC1, CLN5, CLN8, CNOT4, CPNE6, CREBL2, DDX31, DTX2, EHMT1, ENPP1, EPS8, FAM234B, FASTKD5, GOLGA1, HTR3A,
HUNK, HUS1, ID4, IFNW1, ITGA5, ITGA6, LILRB3, LOX, MIS18A, MTCL1, MYBL2, MYLK, NCR1, PNLIPRP2, SKP1, SNHG20, ST8SIA3, ZNF492

Gene set: CPC017 A549 6H-norpramin-10.0
